# Belumosudil_LS 180

Organism: Homo sapiens
Source: Harmonizome dataset Tahoe Therapeutics Tahoe 100M Perturbation Atlas
Set type: drug perturbation
Association: gene-drug perturbation associations by differential expression of gene following drug perturbation
Measurement: gene expression by RNA-seq

Belumosudil perturbation in LS 180 cell line (Tahoe Therapeutics)

Increased expression (100):
- HSP90AA1 (heat shock protein 90 alpha family class A member 1)
- FTH1 (ferritin heavy chain 1)
- HSP90AB1 (heat shock protein 90 alpha family class B member 1)
- PTMA (prothymosin alpha)
- PABPC1 (poly(A) binding protein cytoplasmic 1)
- HSPD1 (heat shock protein family D (Hsp60) member 1)
- KRT18 (keratin 18)
- FAM13A (family with sequence similarity 13 member A)
- HNRNPA2B1 (heterogeneous nuclear ribonucleoprotein A2/B1)
- ITGA6 (integrin subunit alpha 6)
- SLC2A1 (solute carrier family 2 member 1)
- HNRNPU (heterogeneous nuclear ribonucleoprotein U)
- HNRNPA1 (heterogeneous nuclear ribonucleoprotein A1)
- FLNB (filamin B)
- DNAJC5 (DnaJ heat shock protein family (Hsp40) member C5)
- NDRG1 (N-myc downstream regulated 1)
- DSPP (dentin sialophosphoprotein)
- AHNAK (AHNAK nucleoprotein)
- RREB1 (ras responsive element binding protein 1)
- GPRC5A (G protein-coupled receptor class C group 5 member A)
- KRT8 (keratin 8)
- SPTBN1 (spectrin beta, non-erythrocytic 1)
- MUC17 (mucin 17, cell surface associated)
- CEMIP (cell migration inducing hyaluronidase 1)
- MYH9 (myosin heavy chain 9)
- PPP1R15A (protein phosphatase 1 regulatory subunit 15A)
- GRB10 (growth factor receptor bound protein 10)
- FAT1 (FAT atypical cadherin 1)
- SRRM2 (serine/arginine repetitive matrix 2)
- ACTN4 (actinin alpha 4)
- EEF2 (eukaryotic translation elongation factor 2)
- PLEC (plectin)
- CCNY (cyclin Y)
- ERRFI1 (ERBB receptor feedback inhibitor 1)
- DDIT4 (DNA damage inducible transcript 4)
- MGAT5 (alpha-1,6-mannosylglycoprotein 6-beta-N-acetylglucosaminyltransferase)
- MDM2 (MDM2 proto-oncogene)
- NPM1 (nucleophosmin 1)
- TMSB4X (thymosin beta 4 X-linked)
- ELF3 (E74 like ETS transcription factor 3)
- SLK (STE20 like kinase)
- KMT2E (lysine methyltransferase 2E (inactive))
- EIF4B (eukaryotic translation initiation factor 4B)
- RPL3 (ribosomal protein L3)
- RPL13A (ribosomal protein L13a)
- EEF1A1 (eukaryotic translation elongation factor 1 alpha 1)
- NAP1L1 (nucleosome assembly protein 1 like 1)
- TPM3 (tropomyosin 3)
- TAF1D (TATA-box binding protein associated factor, RNA polymerase I subunit D)
- HSPA5 (heat shock protein family A (Hsp70) member 5)
- YTHDC1 (YTH N6-methyladenosine RNA binding protein C1)
- NAMPT (nicotinamide phosphoribosyltransferase)
- TIPARP (TCDD inducible poly(ADP-ribose) polymerase)
- ANP32B (acidic nuclear phosphoprotein 32 family member B)
- RNF145 (ring finger protein 145)
- HSPA8 (heat shock protein family A (Hsp70) member 8)
- EPB41L2 (erythrocyte membrane protein band 4.1 like 2)
- PPIA (peptidylprolyl isomerase A)
- CD46 (CD46 molecule)
- RSL1D1 (ribosomal L1 domain containing 1)
- ATP1A4 (ATPase Na+/K+ transporting subunit alpha 4)
- HSP90B1 (heat shock protein 90 beta family member 1)
- SET (SET nuclear proto-oncogene)
- XPO1 (exportin 1)
- EHF (ETS homologous factor)
- EMP1 (epithelial membrane protein 1)
- SPTAN1 (spectrin alpha, non-erythrocytic 1)
- BHLHE40 (basic helix-loop-helix family member e40)
- GPCPD1 (glycerophosphocholine phosphodiesterase 1)
- SLTM (SAFB like transcription modulator)
- RPL14 (ribosomal protein L14)
- ZNF292 (zinc finger protein 292)
- CALR (calreticulin)
- NUPR1 (nuclear protein 1, transcriptional regulator)
- ETS2 (ETS proto-oncogene 2, transcription factor)
- MATR3 (matrin 3)
- SUPT5H (SPT5 homolog, DSIF elongation factor subunit)
- PCBP2 (poly(rC) binding protein 2)
- TNIP1 (TNFAIP3 interacting protein 1)
- PDIA3 (protein disulfide isomerase family A member 3)
- ASAP2 (ArfGAP with SH3 domain, ankyrin repeat and PH domain 2)
- CANX (calnexin)
- EIF3A (eukaryotic translation initiation factor 3 subunit A)
- NARS1 (asparaginyl-tRNA synthetase 1)
- SERBP1 (SERPINE1 mRNA binding protein 1)
- YME1L1 (YME1 like 1 ATPase)
- HDGF (heparin binding growth factor)
- ANXA1 (annexin A1)
- EIF4G1 (eukaryotic translation initiation factor 4 gamma 1)
- EIF4H (eukaryotic translation initiation factor 4H)
- FHIP1A (FHF complex subunit HOOK interacting protein 1A)
- SYNCRIP (synaptotagmin binding cytoplasmic RNA interacting protein)
- ENO1 (enolase 1)
- KIF5B (kinesin family member 5B)
- MYOF (myoferlin)
- EPHA2 (EPH receptor A2)
- VEGFA (vascular endothelial growth factor A)
- PGK1 (phosphoglycerate kinase 1)
- GANAB (glucosidase II alpha subunit)
- AGAP1 (ArfGAP with GTPase domain, ankyrin repeat and PH domain 1)

Decreased expression (100):
- GAPDH (glyceraldehyde-3-phosphate dehydrogenase)
- SLC12A2 (solute carrier family 12 member 2)
- CD55 (CD55 molecule (Cromer blood group))
- RPS2 (ribosomal protein S2)
- TXNIP (thioredoxin interacting protein)
- RPS6 (ribosomal protein S6)
- MYO1E (myosin IE)
- RPLP1 (ribosomal protein lateral stalk subunit P1)
- LOC112694756 (uncharaterized LOC112694756)
- GPHN (gephyrin)
- PKM (pyruvate kinase M1/2)
- ITGA2 (integrin subunit alpha 2)
- TMSB10 (thymosin beta 10)
- SLC7A11 (solute carrier family 7 member 11)
- MED13 (mediator complex subunit 13)
- PATJ (PATJ crumbs cell polarity complex component)
- EPCAM (epithelial cell adhesion molecule)
- CLTC (clathrin heavy chain)
- FTL (ferritin light chain)
- PTEN (phosphatase and tensin homolog)
- ATP1B1 (ATPase Na+/K+ transporting subunit beta 1)
- ZBTB20 (zinc finger and BTB domain containing 20)
- TNS4 (tensin 4)
- LOC102724023 (glutamine amidotransferase class 1 domain containing 3B)
- CADPS (calcium dependent secretion activator)
- PTPRK (protein tyrosine phosphatase receptor type K)
- GMDS (GDP-mannose 4,6-dehydratase)
- ANTXR2 (ANTXR cell adhesion molecule 2)
- ATXN1 (ataxin 1)
- MT2A (metallothionein 2A)
- LDHA (lactate dehydrogenase A)
- EGR1 (early growth response 1)
- RPLP0 (ribosomal protein lateral stalk subunit P0)
- ITPR2 (inositol 1,4,5-trisphosphate receptor type 2)
- TRIM2 (tripartite motif containing 2)
- PRSS3 (serine protease 3)
- DSG2 (desmoglein 2)
- RPS19 (ribosomal protein S19)
- ANKRD17 (ankyrin repeat domain 17)
- NF1 (neurofibromin 1)
- TTC3 (tetratricopeptide repeat domain 3)
- MT1X (metallothionein 1X)
- RPS21 (ribosomal protein S21)
- TMTC2 (transmembrane O-mannosyltransferase targeting cadherins 2)
- PNISR (PNN interacting serine and arginine rich protein)
- POF1B (POF1B actin binding protein)
- ARIH1 (ariadne RBR E3 ubiquitin protein ligase 1)
- RPL35A (ribosomal protein L35a)
- GOLGA4 (golgin A4)
- RPS5 (ribosomal protein S5)
- MBNL1 (muscleblind like splicing regulator 1)
- GSK3B (glycogen synthase kinase 3 beta)
- PICALM (phosphatidylinositol binding clathrin assembly protein)
- NFAT5 (nuclear factor of activated T cells 5)
- LRBA (LPS responsive beige-like anchor protein)
- ASTN2 (astrotactin 2)
- SCD (stearoyl-CoA desaturase)
- SLC38A2 (solute carrier family 38 member 2)
- BCKDHB (branched chain keto acid dehydrogenase E1 subunit beta)
- TMEM45B (transmembrane protein 45B)
- MAGI3 (membrane associated guanylate kinase, WW and PDZ domain containing 3)
- AKAP9 (A-kinase anchoring protein 9)
- CASK (calcium/calmodulin dependent serine protein kinase)
- RPLP2 (ribosomal protein lateral stalk subunit P2)
- ATP5F1B (ATP synthase F1 subunit beta)
- TAOK1 (TAO kinase 1)
- VMP1 (vacuole membrane protein 1)
- ACTR2 (actin related protein 2)
- SPRED2 (sprouty related EVH1 domain containing 2)
- BRD10 (bromodomain containing 10)
- USP34 (ubiquitin specific peptidase 34)
- RPS8 (ribosomal protein S8)
- RPS13 (ribosomal protein S13)
- AGR2 (anterior gradient 2, protein disulphide isomerase family member)
- ARHGAP5 (Rho GTPase activating protein 5)
- FHL2 (four and a half LIM domains 2)
- MLLT3 (MLLT3 super elongation complex subunit)
- MBD5 (methyl-CpG binding domain protein 5)
- GNAQ (G protein subunit alpha q)
- SBF2 (SET binding factor 2)
- ANKHD1 (ankyrin repeat and KH domain containing 1)
- RPS16 (ribosomal protein S16)
- ZNF91 (zinc finger protein 91)
- METTL15 (methyltransferase 15, mitochondrial 12S rRNA N4-cytidine)
- RPS24 (ribosomal protein S24)
- HERC4 (HECT and RLD domain containing E3 ubiquitin protein ligase 4)
- NCEH1 (neutral cholesterol ester hydrolase 1)
- SMYD3 (SET and MYND domain containing 3)
- BRD2 (bromodomain containing 2)
- ZFP36L2 (ZFP36 like 2 zinc finger CCCH-type)
- SETD5 (SET domain containing 5)
- KLF3 (KLF transcription factor 3)
- PLS1 (plastin 1)
- PRG2 (proteoglycan 2, pro eosinophil major basic protein)
- ATRX (ATRX chromatin remodeler)
- CDC42BPA (CDC42 binding protein kinase alpha)
- PITPNC1 (phosphatidylinositol transfer protein cytoplasmic 1)
- RTN3 (reticulon 3)
- RPL7A (ribosomal protein L7a)
- ARL15 (ARF like GTPase 15)
